Set: CPC006 PC3 24H-ag14361-25.0
Species: Homo sapiens
Database: Enrichr library LINCS L1000 Chem Pert
Set type: genes differentially expressed after treatment with a drug or compound
Resource: https://clue.io/

Up-regulated or higher (33):
ADSL AKR1C3 AQP1 ARFGEF1 ARMC1 ATF4 ATP2A2 ATP6V0A2 AZI2 BAIAP3 BMAL1 CACNA1I CAPN6 CCNC CHML CLCNKB DERA DKK3 DUSP2 EFCAB11 EPAS1 GAR1 GNL3L IDH2 IPO7
ITGBL1 LMF2 MTCL1 NUBP2 PHKB SKP1 YME1L1 ZNF862

Down-regulated or lower (14):
ASB8, BATF, CD164, CHD7, DSG2, DUSP4, HTR2C, KIAA0319L, MPP3, MTF2, NPRL2, NPRL3, NR0B2, SOS2
